Organism: Homo sapiens
Source: Harmonizome dataset DeepCoverMOA Drug Mechanisms of Action
Set type: drug perturbation
Association: gene-small molecule associations by differential expression of gene following small molecule perturbation
Measurement: protein expression by mass spectrometry

High expression (100):
- KLHL27 (kelch like family member 27)
- NR1D2 (nuclear receptor subfamily 1 group D member 2)
- TCEANC2 (transcription elongation factor A N-terminal and central domain containing 2)
- NOL3 (nucleolar protein 3)
- PEX13 (peroxisomal biogenesis factor 13)
- TMEM64 (transmembrane protein 64)
- IGFN1 (immunoglobulin like and fibronectin type III domain containing 1)
- ABCA3 (ATP binding cassette subfamily A member 3)
- TXNDC16 (thioredoxin domain containing 16)
- MTSS2 (MTSS I-BAR domain containing 2)
- FBXL20 (F-box and leucine rich repeat protein 20)
- LMO4 (LIM domain only 4)
- DENND2B (DENN domain containing 2B)
- PIP (prolactin induced protein)
- ZC4H2 (zinc finger C4H2-type containing)
- KLHL5 (kelch like family member 5)
- PCNX1 (pecanex 1)
- ZNF814 (zinc finger protein 814)
- TROAP (trophinin associated protein)
- ADIRF (adipogenesis regulatory factor)
- DHRS2 (dehydrogenase/reductase 2)
- TANC2 (tetratricopeptide repeat, ankyrin repeat and coiled-coil containing 2)
- TCEA2 (transcription elongation factor A2)
- PCSK6 (proprotein convertase subtilisin/kexin type 6)
- ELK1 (ETS transcription factor ELK1)
- DESI2 (desumoylating isopeptidase 2)
- SFXN4 (sideroflexin 4)
- PPFIBP1 (PPFIB scaffold protein 1)
- TTC27 (tetratricopeptide repeat domain 27)
- DMTF1 (cyclin D binding myb like transcription factor 1)
- TAF1L (TATA-box binding protein associated factor 1 like)
- PDIA4 (protein disulfide isomerase family A member 4)
- SCNN1A (sodium channel epithelial 1 subunit alpha)
- XTBD1 (XRN2 binding domain containing 1)
- SMTN (smoothelin)
- POMT2 (protein O-mannosyltransferase 2)
- MIEF2 (mitochondrial elongation factor 2)
- PDP2 (pyruvate dehydrogenase phosphatase catalytic subunit 2)
- YAE1 (YAE1 maturation factor of ABCE1)
- SIRPA (signal regulatory protein alpha)
- HMCES (5-hydroxymethylcytosine binding, ES cell specific)
- TNKS2 (tankyrase 2)
- TREX1 (three prime repair exonuclease 1)
- RAB11FIP4 (RAB11 family interacting protein 4)
- RNF141 (ring finger protein 141)
- SUCO (SUN domain containing ossification factor)
- ADAMTS14 (ADAM metallopeptidase with thrombospondin type 1 motif 14)
- TTC7A (tetratricopeptide repeat domain 7A)
- JRK (Jrk helix-turn-helix protein)
- CIAO3 (cytosolic iron-sulfur assembly component 3)
- B4GALNT1 (beta-1,4-N-acetyl-galactosaminyltransferase 1)
- KMT2C (lysine methyltransferase 2C)
- KMT2B (lysine methyltransferase 2B)
- PRKX (protein kinase cAMP-dependent X-linked catalytic subunit)
- DES (desmin)
- ABCC9 (ATP binding cassette subfamily C member 9)
- RGN (regucalcin)
- UQCR10 (ubiquinol-cytochrome c reductase, complex III subunit X)
- CRADD (CARD and death domain containing adaptor protein)
- SPTA1 (spectrin alpha, erythrocytic 1)
- MSH5 (mutS homolog 5)
- ZDHHC8 (zDHHC palmitoyltransferase 8)
- TUBB3 (tubulin beta 3 class III)
- TRIAP1 (TP53 regulated inhibitor of apoptosis 1)
- ZBED8L (ZBED8 like)
- MIB2 (MIB E3 ubiquitin protein ligase 2)
- MCPH1 (microcephalin 1)
- PTPRB (protein tyrosine phosphatase receptor type B)
- TIMM10 (translocase of inner mitochondrial membrane 10)
- COMMD2 (COMM domain containing 2)
- CCDC91 (coiled-coil domain containing 91)
- ATP5PF (ATP synthase peripheral stalk subunit F6)
- ATG4D (autophagy related 4D cysteine peptidase)
- ANK2 (ankyrin 2)
- ZNF623 (zinc finger protein 623)
- DBNL (drebrin like)
- TRAF3IP2 (TRAF3 interacting protein 2)
- TRIM37 (tripartite motif containing 37)
- TIMM8A (translocase of inner mitochondrial membrane 8A)
- R3HDM4 (R3H domain containing 4)
- ETAA1 (ETAA1 activator of ATR kinase)
- ZNF611 (zinc finger protein 611)
- DNAJC22 (DnaJ heat shock protein family (Hsp40) member C22)
- NEIL1 (nei like DNA glycosylase 1)
- ZMAT3 (zinc finger matrin-type 3)
- DNAAF2 (dynein axonemal assembly factor 2)
- TIMM10B (translocase of inner mitochondrial membrane 10B)
- VPS37B (VPS37B subunit of ESCRT-I)
- CHST15 (carbohydrate sulfotransferase 15)
- PIGH (phosphatidylinositol glycan anchor biosynthesis class H)
- CADPS (calcium dependent secretion activator)
- DCLRE1C (DNA cross-link repair 1C)
- MEF2A (myocyte enhancer factor 2A)
- KSR2 (kinase suppressor of ras 2)
- HMCN1 (hemicentin 1)
- SP140 (SP140 nuclear body protein)
- RAB26 (RAB26, member RAS oncogene family)
- KCNAB1 (potassium voltage-gated channel subfamily A regulatory beta subunit 1)
- MNT (MAX network transcriptional repressor)
- ABITRAM (actin binding transcription modulator)

Low expression (100):
PALM3, PAH, PARP8, BHMT, ROGDI, BLTP1, ZNF185, AGPAT4, NAV2, CYP1A1, TMEM129, PCMTD1, TMEM59, OPA3, PITX2, NOS3, TM2D3, PSMC1, ONECUT2, MORC4, ATP2C2, TBC1D13, LAMA3, KCNAB2, FAM120C,
DNAH2, FBXO44, NECAB3, ARHGAP22, DNAJB9, ANGPTL4, ARHGEF35, QTGAL, PPM1L, TPK1, NR1H2, VPS13A, XRCC5, DYNLT2B, FHIT, FTL, AP4S1, LEPROTL1, MAGEA6, TTC9C, FERRY3, RNF13, ZNF263, ZNF264, KDELR2,
HMBOX1, CD63, TEP1, SLC35B1, TTPA, TFAP4, LYRM2, CDC37, PAQR4, RNF111, B4GALT5, TMEM120A, LRP10, HLA-F, ASB13, FN1, KCNK1, PTTG1IP, LRP1, METTL4, TTC31, ZSWIM3, TACSTD2, SGSM1, PCSK5,
ANKRD20A4P, TSKU, BCLAF3, RNF149, NRXN3, HSPH1, KIAA1210, RCAN3, UQCC6, INAVA, TCOF1, WSB2, TRIM15, TTN, GPD1, ATP6V0C, IFITM3, TFDP2, CFAP57, SPRED1, ABCC3, ENPP5, NTAN1, GPRC5A, ATP23

Set: Fluconazole
A member of the class of triazoles that is propan-2-ol substituted at position 1 and 3 by 1H-1,2,4-triazol-1-yl groups and at position 2 by a 2,4-difluorophenyl group. It has been shown to exhibit antifungal activity. (Chemical Entities of Biological Interest Ontology, CHEBI_46081)
Link: https://pubchem.ncbi.nlm.nih.gov/compound/3365
